Gene list: tiotropium
Species: Homo sapiens
Database: Harmonizome dataset LINCS L1000 CMAP Chemical Perturbation Consensus Signatures
Set type: small molecule perturbation
Association: gene-small molecule associations by differential expression of gene following small molecule perturbation
Measurement: gene expression by L1000 assay

Increased expression (278):
CYCS, TBXA2R, DIPK1A, CD40, RUSF1, NECAP1, NR3C1, GSTZ1, MTMR10, RASSF1, NR1H2, TMX2, FAF2, GGCX, OXA1L, COBLL1, COPS7A, KLF2, FAIM2, PRC1, C11orf21, ZNF669, CCDC86, AK1, OSBPL3,
KIF1A, PITX1, IFT22, ADRB2, CKAP4, KRTAP1-3, C1RL, GPR135, TMED9, EML2, TARS2, CDC37L1, DDB1, RGCC, PHKG2, ASTN2, NPRL2, IL11, CCR3, TTC17, NSD2, SGCD, NFX1, STOML1, MORC4,
KDM4D, ARHGAP22, ITIH4, SCAPER, CD83, B4GALT3, TRAPPC12, SLC1A7, PPP1R15A, LSM5, CLTB, DMRT1, RAB6B, PARP8, ELAVL2, QRICH1, NRG2, PRPF19, ARF4, ECM2, CCNB1IP1, PTGES, MAPKAPK5, USP5, PRPH2,
GYPE, TBC1D8B, TRPV1, HMBS, PAPOLB, AKR1D1, ZNF460, PRPF4, ANXA10, SLCO3A1, TBX5, MASP2, ZNF44, ROS1, SNRPA1, ZNF239, TARBP1, ZNF394, IL1RN, DHRS7B, DEGS1, ABCB9, FCN1, MAP7D3, ACAA1,
VPS33B, NRAP, PRR15L, GFI1B, EIPR1, NAT10, ISG20L2, EFEMP1, ECHDC2, TOMM20, TRPM1, PRPS1, RAD23B, LRRC8E, GNAO1, NSUN6, BRCA1, ZCWPW1, MDH2, GAS6, TMEM156, ULK4, TCL1A, LYST, USP3,
FOXJ2, PAMR1, TFAP2C, NR4A3, ADAM30, ZNF331, ISL1, ETV3, PRRG4, DTX4, PRSS16, TMEM8B, PRG4, SIRT4, GLRX5, ARSL, NRXN2, WDR55, FOSB, NR4A2, AKAP6, SCGB1D1, CADPS, SERPIND1, KCNJ12,
NLRP1, TAPT1, FAM110B, FRMPD1, GNAT2, BNIP1, OR1A1, MYNN, TOX4, PEX16, MED13L, STYXL1, ORM1, OAZ3, GANAB, TMEM9B, GIP, FASTKD4, HLA-DQA1, WNT3, PRKAR2A, VPS37C, THBD, PTP4A2, MST1,
CYB561D2, IL18R1, APOA1, FMO4, PPIF, TCF7L2, FNDC3A, STIM1, PSD3, GABRA3, CD5L, GPR12, SLC48A1, PMS2P4, SLC22A1, BTBD1, GPRC5C, RDH16, HIGD2A, NDUFA9, FOSL2, CCDC68, PPP3CC, SLC30A10, VGLL3,
ALDH8A1, R3HDM2, ZNF668, SEMA4G, APBB2, TRPV2, EPYC, HLX, MAPKBP1, KPTN, ZNF204P, CNGB1, NCSTN, RALGPS1, UBIAD1, UST, RCAN2, TFB2M, MAPT, CCL4, ADCY3, MAGEB1, RHOD, CORIN, GINS4,
ZNF586, PEX5L, PADI4, NAGA, NIBAN1, TMED3, TTC13, NLRP2, DDT, ZPR1, INTS5, TUBB2A, ROBO3, PHB2, ZNF614, SAR1A, LRRC75B, COX4I1, ETS2, MPZL2, ENO3, BNC2, CHST12, SLC2A11, HABP2,
ISOC2, MGST3, EVI5, CYP2F1, TMEM223, GALNT3, NDUFAF3, SLC18A1, SHOX, GPR4, ODF1, HRK, ACVR2A, USP24, FH, METTL25B, MAEA, DHFR, MOCOS, LMBR1L, ZNF136, MAMLD1, OSR2, DISC1, LRRC36,
NUSAP1, ANKRD13C-DT, PER3

Decreased expression (302):
HSD17B11, ST6GALNAC2, NPY1R, EGF, HMG20B, DNAJB6, CYBC1, NUDT9, IKZF1, DYNLT3, NPHS2, BPTF, AGR2, NPY5R, PRPSAP1, SIRT7, DPEP1, P4HTM, USP7, SLC12A1, ZMPSTE24, PSMC5, CTSA, IARS2, LGALS3BP,
SIGLEC15, CRNKL1, ACAT2, TCN2, SEC14L1, REN, CALB1, MFSD12, NQO2, KL, CUBN, VWF, MED13, SLC22A6, IRAG2, SWAP70, UBE2I, GASK1B, PCDHGB5, PCDHB13, TFEC, MYO15B, SCD, ACAA2, APOD,
CEACAM5, HRH3, PLSCR3, SLC5A12, ACOX1, UTP11, HP1BP3, KCNJ6, CRLF1, FARP1, PAOX, PEPD, NPLOC4, ANKRD40, CLCN7, BRME1, SLC8A1, PPARA, RIT1, FXYD3, PDK2, CEACAM3, ECE2, CASP10, BMP6,
AQP7, CYP27B1, STUB1, SP100, RTCB, DIXDC1, PITPNC1, HLA-DMA, SLC12A7, DDO, NIPSNAP3B, CCNP, ADM2, GNS, MFGE8, PIK3IP1, SP110, PACC1, AKR1C3, GNB3, PCNA, CHGB, UPF3B, TEK, MRTFB,
CLIC5, KRT20, DNM1L, LFNG, HSD17B4, CNDP2, LHX1, AMIGO2, FTSJ3, TRIM48, PCDHB6, PSMD4, PCDHGA9, JADE3, PGM5, BLK, UMOD, SUMO4, KDM3A, IPO8, PCDHA9, PCDHB3, PSMD1, SLC22A8, ARFIP1,
RERGL, PDK4, SEPTIN2, HLA-DMB, H3-3B, LIG3, GSTCD, IRS1, PLPP2, EPM2A, BST2, TMEM131, GIPC2, GPATCH2L, ABHD6, VEGFD, IBA57, FBP1, NHERF4, POLG2, GVINP1, DCC, SEMA3G, IFNA6, MAU2,
CCKAR, SALL1, MYH11, TRIM10, DUS2, NDUFAF5, SLC5A2, WHRN, PLCG2, TAS2R1, JAM2, PPIEL, ID4, DDC, LUC7L, KANSL1L, TCF3, TMEM186, SLC17A7, PSMD12, NEDD9, DIDO1, CACNG4, NPTX1, INVS,
CLIP3, PARM1, RALBP1, LLGL2, COL2A1, IGFBP5, B3GNT4, KCNJ4, GFOD2, USH1C, PLCG1, KIAA1614, PQBP1, LUC7L3, AGPS, GSDMD, KCNJ5, NAT9, GRINA, FSD1, MCUB, PPP4R2, OGFOD3, PLA2R1, LY86,
WIF1, HCLS1, QTGAL, VPS35, RGS13, BAHCC1, CFAP70, TUBD1, BCL2L11, PDCD1, CIDEA, ERG, QPCT, ELSPBP1, METTL9, KBTBD11, PLA2G7, NAGPA, SP140, FGF1, HACD2, KHK, GPR6, SH3GL1, ETNK1,
ECHS1, CDK20, PCDH11X, PRDM12, JADE1, THAP11, CASKIN2, FAHD2A, NRIP2, FABP4, NEURL1, RETSAT, AQP2, HPS1, ADAM9, TCF7L1, KIR2DS4, CALCR, ZFP36L2, RECQL, TRIP12, SLC39A9, RHOBTB1, CACNA1D, CRTC1,
PAPSS1, GABRA2, TFF3, SINHCAF, CHRNA9, CEACAM1, ARID4B, TREML2, DYNC1LI2, PIK3CG, LINC01260, NASP, DOK3, RPS5, PCDHGA10, HCG9, KIF17, ZFHX2, LSM7, RGL2, RHBDF2, BACE2, TRIM38, DDX42, U2SURP,
BMPR2, NDST3, ST8SIA4, JAK3, AOC3, ZSCAN16, SH3GL3, CARMIL1, LMOD1, LUC7L2, C7, LINC00574, SLC39A6, MILR1, SCGB1D2, HLA-DRB6, NOTCH4, MACROH2A1, IL21, NRTN, GDPD3, GRIK5, ZNRF4, FGF3, PLA2G4C,
ETV4, NFATC3
